Organism: Homo sapiens
Source: Enrichr library RNA-Seq Disease Gene and Drug Signatures from GEO
Set type: genes differentially expressed between conditions of a GEO RNA-seq study
Resource: http://www.ncbi.nlm.nih.gov/geo/

Up-regulated or higher (498):
NDUFS8, MLST8, RPL37A, RPL18, PRMT1, H2AX, NT5C3B, DCXR, NACA, MIF, LDHA, RNF10, RPS14, YWHAE, EEF1B2, SLC25A11, PGAM1, MT-ATP6, CARHSP1, POLR2E, CCDC85B, PEF1, RANBP1, CHMP1A, NAA10,
PSMC4, TOMM40, PCBP2, RPS19, CKB, ADISSP, ADAM15, TMBIM6, PLCG2, MTCH1, AKT1, HNRNPA1, GPX1, PSMB6, RPL38, RPS12, COX7C, AP2M1, RPS26, FKBP8, HMGN2, MT-CYB, ATF4, SNU13, RPL36,
RPS28, TIMM50, IFRD2, RPL27, SERF2, FBXW5, MT-ND4, SSR4, TYMS, E2F1, RPL14, CENPV, RPL23, CHLSN, TUBA1C, PMPCA, RPS10, GPS1, SLC1A5, SLC25A3, SIGMAR1, HM13, TOMM22, RPL6, CLPTM1L,
RPS24, METTL26, RPS29, TRIM28, TUBA1B, UQCRQ, CHCHD2, RBM3, H1-10, PRDX1, MRPL37, GNB1, DDX39B, GPI, PTMA, RPL36A, KRT8, PPIB, USP22, NDUFB10, FBL, FUS, NPM1, AK2, CD320,
SF3B5, RPS15, ILF2, ATP6V0B, MCM5, RPS2P5, RPL11, CNBP, COX8A, NDUFS7, MCRIP1, TMEM222, RPL29, VIM, RPL36A-HNRNPH2, APRT, ECHS1, POLR2I, ACTR1A, STIP1, NUTF2, RPL7, NABP2, NME1-NME2, TRAP1,
TIMM17B, TRAPPC5, EEF1A1, PSMA7, FTL, MLF2, BIRC5, CYBA, HNRNPUL1, EIF1, ENO1, ODC1, TUBB4B, ATP1A1, RPL26, BTF3, HACD3, RPS3A, NGRN, ACTB, C1QBP, GNAS, RPS27, RPS18, POLD2,
H3-3A, MRPL23, KXD1, RHOA, IMPDH2, TPI1, GATD3, EIF1AX, ARHGDIA, CST3, SYNGR2, P4HB, MTRNR2L8, ERI3, FAU, RPL22, NOC2L, GPAA1, PSMB4, EIF3I, BSG, CALM3, TMEM147, CCT5, PPP1R14B,
RPL27A, PSMB3, YBX3, RPL4, RPL35A, RPL10A, MARS1, RPL24, DHCR24, CUTA, TOMM20, PTGES3, MRPS34, EMD, RPL10, EPN1, PSMB5, KLHDC3, RPLP2, SUMO2, ISYNA1, HSP90AB1, EIF4EBP1, EIF3L, PSAP,
AP2S1, COX6B1, CD63, PPP1CA, MRPL12, RPLP1, TPT1, NT5DC2, MZT2A, CSNK2B, CDK16, USF2, ERGIC3, CDT1, RPL13A, SLC25A6, RPS21, IRAK1, DYNC2I2, NME4, TSPAN3, SRSF3, MT-CO3, CCT8, RPS23,
RPS25, RPS5, RPS15A, PHGDH, SMG5, GLO1, GAMT, EIF3F, HLA-C, MAD2L2, LTAP1, NDUFB11, EIF6, PRMT5, MT-ND1, FTH1, ALDOA, PHB1, RPS27A, C8orf33, MRPS12, AHCY, FKBP4, ELOB, PIGT,
SSNA1, YDJC, SRM, PFN1, RASL10B, NEDD8, RPL32, RPL17, FAAP100, RPL41, BTBD2, PEA15, EIF4G2, MXRA7, MYL6, MYBL2, PSMB1, TUFM, RPL7A, STOML2, RPS8, LY6E, JTB, MCRS1, NDUFS6,
DDX56, RPL13, CD81, C19orf48P, EIF3K, STUB1, RPS17, ATP5MC1, MTRNR2L12, RBM42, PARK7, ERAL1, ATP5MC2, CFL1, SZRD1, JPT2, ARF5, SLC25A1, ATP5F1D, EEF1G, SNRPB, RPL5, RPL12, HSPA8, HNRNPL,
PPP4C, YBX1, ACTG1, UQCRC1, LRP3, PGAM5, NOP56, FKBP1A, MAZ, RPL15, UBE2S, TAGLN2, ZFHX3, UBB, RPS4X, NDUFB9, PSMB2, SLC25A39, OAZ1, UBA52, MDK, SNRNP70, CYC1, C12orf57, CAPZB,
MCM7, LRRC59, POLDIP2, TUBB, PLD3, C19orf25, RPL21, MRPL28, UBA2, DDT, PPDPF, CALM1, LSM4, RPL23AP42, SRSF9, RBBP7, RP4-765C7, RPS2, ECH1, RPS20, NME1, AC090498, RPL9, UCHL1, EEF2,
UQCRH, WDR83OS, PFDN5, RPL34, UQCR10, ADSL, RABAC1, PKM, RPS13, MT-CO2, ALKBH5, SLC25A10, NME2, GPX4, PGD, H2AZ1, COX4I1, SHMT2, TKT, CCT3, RPS16, RPS6, NDUFA13, PHB2, ATP5F1B,
ENSA, HSP90AA1, WDR18, ROMO1, NUBP2, VDAC2, CYB5R3, PPIA, RPL23A, UBE2I, COX5A, MT-CO1, RPSA, LDHB, ACOT7, CDKN2A, EEF1A1P5, RPLP0, NDUFA11, GOT2, LRRC75A, NSMF, SURF4, FARSA, RPL3,
RPL37, GAPDH, RPL35, RPL28, SOD1, UBE2M, PRELID1, PTTG1IP, RPL18A, HSPA1B, ECI1, PRDX4, H4C14, ATP5MC3, TXNDC5, RPS11, PRDX2, RPS9, ANAPC5, NHP2, SAE1, RNPS1, CIAO2B, C1orf122, RABL6,
BCAP31, PAXX, HINT1, CALR, NENF, MZT2B, EEF1D, RPL30, RNF187, PGP, CDK4, NDUFS5, RPS19BP1, AKT2, MDH2, RACK1, PSMD8, ATP5F1A, DCTPP1, STAU1, MARCKSL1, XRCC6, RPN1, RPL8, BLTP2,
TXNL4A, HES4, COPS6, H3-3B, MRFAP1, PKN1, TMEM106C, JMJD4, GNB2, PPIF, EIF3C, CCDC124, NAXE, ASS1, TIMM13, SGTA, SLC25A5, ARPC4, PDXP, RPS3, RPL19, RPL39, PRDX6, NME3, CCT2,
CD151, SLC35A4, POLR2L, CAPNS1, SIVA1, DGCR6L, SNRPD2, UBL4A, GUK1, DUS1L, HMGA1, ATP5MF, ATP6V0C, SPINT2, ARF1, RAN, GADD45GIP1, DDOST, EIF5A, UQCR11, RPL31, COLGALT1, EIF4A1

Down-regulated or lower (497):
ABHD10, AC000089, AC004556, AC007192, AC016708, AC090094, AC127070, AC129492, ACADS, ACSL4, ACTR1B, ACTR2, ACTR3B, ADCY3, AGFG1, AGPS, AK3, AMACR, AMBRA1, ANK2, ANKRD42, ANKRD46, ANP32B, ANP32E, ANXA6,
AP1AR, AP1S3, AP3D1, APOLD1, ARFGEF2, ARGLU1, ARHGAP11A, ARHGAP18, ARHGEF11, ARHGEF34P, ARID3A, ARMCX2, ARMCX5, AS3MT, ASAP2, ATXN3, AURKA, AVIL, B3GNT4, BACC1, BAG2, BAZ1B, BCL2L2-PABPN1, BICD2, BLTP3B,
BMPR2, BRCC3, BRD1, BST2, BTBD9, BTG3, BTN3A2, C1orf226, CAMKK1, CAMSAP3, CASKIN2, CASP8, CBR1, CBR4, CBS, CCDC174, CCDC25, CCNL1, CD44, CDC5L, CDK11A, CDKN1B, CEMP1, CENPE, CEP97,
CFAP298, CFAP36, CH507-9B2, CHAC2, CHAF1A, CHM, CHTF8, CLINT1, CLK2, CNN3, CNNM4, CNTLN, COX18, CPT2, CREB3L4, CTB-50L17, CTC-435M10, CTC-484M2, CTC-487M23, CTD-2116N17, CTD-2410N18, CTD-3074O7, CYB5D1, DAZAP1, DDX55,
DENND6A, DEPDC1, DGLUCY, DIAPH3, DLG5, DLX6, DNMT1, DNTTIP2, DOK1, DUSP11, DUXAP9, DVL3, EEF1A1P22, EEF1A1P28, EFNB1, EIF4BP7, EML2, EML4, ENGASE, ENO2, EPB41, EPB41L5, EPN2, EPS8, ESCO2,
ETS2, EXOC6B, F11R, F8A1, FAHD2B, FAM110A, FAM120A, FAM53B, FBF1, FBXL12, FLCN, FO538757, FOSL2, FOXJ2, FSCN1, FUBP3, FZD1, GABPA, GCH1, GGA3, GLYR1, GMNN, GNAI1, GNPTAB, GOLGA1,
GPATCH4, GPD1L, GPM6A, GPR157, GSTT2, GTF2H3, GTF2IP4, GTF3C2, GTPBP2, H1-0, HBA2, HECTD3, HERC3, HES7, HEXIM1, HIBADH, HK2, HMGB1P5, HMGB2, HMGN5, HNRNPA0, HNRNPA1P35, HNRNPA2B1, HNRNPCL4, HNRNPF,
HNRNPH2, HNRNPH3, HNRNPM, HNRNPR, HNRNPUL2, HOXC13, HPS6, HS2ST1, HSCB, IBTK, ICAM5, ICOSLG, ID1, ID2, ID3, IER5, IFT27, IKZF3, IL27RA, ING1, INPP4A, IP6K2, ISY1, ITGA4, JAG2,
JAKMIP1, JPH1, JUNB, KAAG1, KBTBD11-OT1, KBTBD4, KDM4B, KDM6B, KIFAP3, KIFC1, KIT, KNOP1, KRI1, LCMT2, LDLR, LINS1, LLGL1, LMNB2, LONRF2, LONRF3, LRRFIP1, MAGED4, MANSC1, MAP3K14, MAPK9,
MATCAP1, MBTPS2, MEIS2, METAP1D, MICAL3, MID1IP1, MIDN, MMP17, MPHOSPH10, MPLKIP, MPP2, MRPL19, MRPS5, MSH2, MSTO2P, MSX2, MTMR6, MYC, MYH14, MYO1D, NAA15, NACC2, NANOS1, NDUFA7, NDUFS4,
NECAP2, NFYB, NIBAN2, NIFK, NIPSNAP3A, NKAP, NLN, NOL9, NPIPA1, NPIPB3, NPTX1, NUDT19, NUMA1, NUMBL, NUP35, NUP42, OAF, OBI1, OGA, OGDH, OPA3, ORC6, OSBPL3, PALM2AKAP2, PBK,
PCBP1, PCDH19, PCDH7, PCNT, PDS5A, PFDN2, PGK1, PHAX, PIF1, PILRB, PINX1, PKD1P1, PLBD2, PLCB3, PLCE1, PLEKHA1, PLEKHA2, PLEKHG4, PLSCR1, PNPO, POC5, PODXL, POLR1E, PPA2, PPFIA1,
PPIE, PPP1CB, PPP1R14A, PPP3CA, PPP4R3B, PREPL, PRICKLE3, PROCR, PRPF38B, PRR5-ARHGAP8, PSIP1, PSMD12, PTGFRN, PTPN18, PTPRU, PWP2, PXDN, PXK, RAB11FIP4, RAB29, RAB43, RABL3, RAI14, RBM14-RBM4, RBM19,
RBM34, RBM39, RBM47, REXO2, RGS3, RHOB, RIOX1, RLIG1, RLIM, RND3, RNFT1, RORA, RP1-309K20, RP11-192H23, RP11-22B23, RP11-298I3, RP11-321N4, RP11-386M24, RP11-458D21, RP11-465N4, RP11-475I24, RP11-51F16, RP11-529K1, RP11-574F21, RP11-618P17,
RP11-889L3, RP11-949J7, RP3-342P20, RP4-539M6, RPIA, RPL13AP5, RPL15P3, RPL24P4, RPL35P1, RPL6P27, RPP40, RPS7, RPS7P1, RRM2, RSBN1L, RTEL1, RTN4, RUMY1, S1PR3, SAP30, SBNO2, SCIN, SECISBP2L, SEMA4C, SENP3-EIF4A1,
SERBP1, SESN1, SETD3, SGO1, SH3BP4, SH3BP5, SHANK3, SHC1, SHLD2, SKA3, SKAP2, SKI, SLC41A1, SLC4A1AP, SLC5A2, SLFN11, SLK, SLX1B, SMAP1, SMIM11, SMPD2, SMTN, SMYD3, SNRNP27, SNX30,
SORD2P, SOX21, SOX4, SPRTN, SRCAP, SREBF1, SRGAP2C, SRGAP3, SRPK1, SRPK2, SRSF11, SRSF2, SRSF5, SRSF8, SSH2, ST6GALNAC4, STEEP1, STK17B, STK39, SULT1A3, SURF6, SYDE2, SYP, SYTL5, SZT2,
TASOR, TBC1D23, TBC1D3I, TCAIM, TCF3, TERF1, TFCP2, TFPT, TGFBRAP1, THOC3, TIA1, TKFC, TMCO4, TMEM127, TMPO, TOP1MT, TPBG, TPMT, TRAIP, TRAPPC12, TRDMT1, TRIM24, TRIM65, TSLIG2, TSLIG3B,
TTC31, TTC32, TTC33, TUBBP1, TUBE1, TYK2, UBBP4, UBE2F-SCLY, UBQLN1, UBQLN2, UBTF, UEVLD, UHRF2, UPF3A, UPF3B, UPRT, USP32, UTP14A, UTP15, UTP3, VASP, VDR, VGLL4, VPS37C, WDR43,
WDR83, WHRN, WRNIP1, WSB1, XIAP, YIPF4, YTHDC1, ZACN, ZBTB7A, ZCCHC12, ZCCHC3, ZDHHC14, ZFP91, ZHX2, ZNF143, ZNF347, ZNF444, ZNF587, ZNF830, ZNHIT6, ZSCAN12, ZSCAN21

Gene list: STAU1 HEK293T Overexpression GSE52447
Study: GSE52447
